Set: LJP006 A375 24H-radicicol-0.37
Species: Homo sapiens
Database: Enrichr library LINCS L1000 Chem Pert
Set type: genes differentially expressed after treatment with a drug or compound
Resource: https://clue.io/

Up-regulated or higher (89):
- ABCC5 (ATP binding cassette subfamily C member 5)
- ACKR3 (atypical chemokine receptor 3)
- ACTA2 (actin alpha 2, smooth muscle)
- ALAS1 (5'-aminolevulinate synthase 1)
- ALDH5A1 (aldehyde dehydrogenase 5 family member A1)
- ALDOC (aldolase, fructose-bisphosphate C)
- ASCC3 (activating signal cointegrator 1 complex subunit 3)
- ASNS (asparagine synthetase (glutamine-hydrolyzing))
- ASS1 (argininosuccinate synthase 1)
- BAG2 (BAG cochaperone 2)
- BAX (BCL2 associated X, apoptosis regulator)
- CCDC92 (coiled-coil domain containing 92)
- CCND2 (cyclin D2)
- CCNG1 (cyclin G1)
- CDK19 (cyclin dependent kinase 19)
- CDKN1A (cyclin dependent kinase inhibitor 1A)
- CITED2 (Cbp/p300 interacting transactivator with ED-rich tail 2)
- COL4A5 (collagen type IV alpha 5 chain)
- CRISP3 (cysteine rich secretory protein 3)
- CYFIP2 (cytoplasmic FMR1 interacting protein 2)
- DDB2 (damage specific DNA binding protein 2)
- DHRS2 (dehydrogenase/reductase 2)
- DNAJB6 (DnaJ heat shock protein family (Hsp40) member B6)
- EFEMP1 (EGF-like fibulin extracellular matrix protein 1)
- FAM30A (family with sequence similarity 30 member A)
- FAS (Fas cell surface death receptor)
- FDXR (ferredoxin reductase)
- FNBP1 (formin binding protein 1)
- FSTL1 (follistatin like 1)
- FTH1 (ferritin heavy chain 1)
- FXR1 (FMR1 autosomal homolog 1)
- GAS6 (growth arrest specific 6)
- GCH1 (GTP cyclohydrolase 1)
- GDF15 (growth differentiation factor 15)
- GDPD5 (glycerophosphodiester phosphodiesterase domain containing 5)
- GJA1 (gap junction protein alpha 1)
- GM2A (ganglioside GM2 activator)
- GOLGA8A (golgin A8 family member A)
- GSTM3 (glutathione S-transferase mu 3)
- H2AC6 (H2A clustered histone 6)
- H2BC12 (H2B clustered histone 12)
- HERC5 (HECT and RLD domain containing E3 ubiquitin protein ligase 5)
- HERC6 (HECT and RLD domain containing E3 ubiquitin protein ligase family member 6)
- HMOX1 (heme oxygenase 1)
- HSPA1A (heat shock protein family A (Hsp70) member 1A)
- HSPA4L (heat shock protein family A (Hsp70) member 4 like)
- HSPA8 (heat shock protein family A (Hsp70) member 8)
- HSPB8 (heat shock protein family B (small) member 8)
- HSPH1 (heat shock protein family H (Hsp110) member 1)
- IER5 (immediate early response 5)
- IFI27 (interferon alpha inducible protein 27)
- IFI44L (interferon induced protein 44 like)
- IKBKB (inhibitor of nuclear factor kappa B kinase subunit beta)
- KRT13 (keratin 13)
- LAMP3 (lysosome associated membrane protein 3)
- MAP7 (microtubule associated protein 7)
- ME1 (malic enzyme 1)
- MX1 (MX dynamin like GTPase 1)
- NXN (nucleoredoxin)
- ODC1 (ornithine decarboxylase 1)
- P3H2 (prolyl 3-hydroxylase 2)
- P4HA1 (prolyl 4-hydroxylase subunit alpha 1)
- PI3 (peptidase inhibitor 3)
- PIR (pirin)
- PLAGL1 (PLAG1 like zinc finger 1)
- PLCB4 (phospholipase C beta 4)
- PTGER4 (prostaglandin E receptor 4)
- PTP4A1 (protein tyrosine phosphatase 4A1)
- PUDP (pseudouridine 5'-phosphatase)
- RCN1 (reticulocalbin 1)
- RPS27L (ribosomal protein S27 like)
- RSAD2 (radical S-adenosyl methionine domain containing 2)
- S100A8 (S100 calcium binding protein A8)
- S100A9 (S100 calcium binding protein A9)
- SAP18 (Sin3A associated protein 18)
- SESN1 (sestrin 1)
- SIK1 (salt inducible kinase 1)
- SLC7A11 (solute carrier family 7 member 11)
- TARP (TCR gamma alternate reading frame protein)
- TFRC (transferrin receptor)
- TIGAR (TP53 induced glycolysis regulatory phosphatase)
- TNFRSF10B (TNF receptor superfamily member 10b)
- TNNC1 (troponin C1, slow skeletal and cardiac type)
- TP53 (tumor protein p53)
- TRIM22 (tripartite motif containing 22)
- TTC39A (tetratricopeptide repeat domain 39A)
- UCHL1 (ubiquitin C-terminal hydrolase L1)
- XAF1 (XIAP associated factor 1)
- ZMAT3 (zinc finger matrin-type 3)

Down-regulated or lower (133):
EDNRB, SOX11, MMP1, NPTX1, ERBB3, COL6A1, PLVAP, CEMIP2, AHR, RNF128, S100B, CAMK2N1, FABP7, PLPP2, CCNE2, PDE2A, CDKN1C, TLR4, UBE2C, INSIG1, LEF1, SHROOM2, TIPARP, TGFBI, NUSAP1,
SPATS2L, NREP, A2M, CCNF, ETV1, MT1X, APOD, STX1A, SPTBN1, HLA-DRA, PLAU, ALDH1A3, SLC1A4, TIAM1, ARHGDIA, GATM, ZHX2, SCN3A, PPARG, TSC22D1, HLA-DQB1, MTSS1, TOP2A, TMEM158, MMD,
ASPH, RPL37A, ALOX5, PRKCA, L1CAM, CD74, ATP1B1, MGLL, CXCL14, TXNIP, CENPU, COL9A3, VAT1, SPARCL1, TNC, FAM3C, TFAP2B, MAPT, OSBPL10, RFC2, CADM1, APOBEC3B, DEPP1, SCRG1, LDB2,
SNAI2, HLA-DQA1, DUSP4, VCAN, ADGRG1, BTG1, TNFRSF21, DNMBP, PTPRZ1, GAP43, MIA, SRPX, GAS7, AKAP12, CALR, CDK1, AURKB, XYLT1, CLEC2B, HLA-DPA1, ARL4C, HLA-DRB1, CYP1B1, CHN1, HLA-DMA,
SOX9, NRP1, NES, GNG11, PHLDA1, IER3, ADIPOQ, TGFBR2, ITGA6, TIMP4, CRIP2, AZGP1, ASPN, MAN1A1, QPCT, KYNU, COL6A2, LOC728855, IGFBP3, RAB31, EREG, PCSK1, COL10A1, CDH19, MMP16,
CSGALNACT1, PDP1, C1QTNF3, HLA-DPB1, CNR1, LGALS3, H1-0, PLCB1
